# LJP007 A549 24H-PD-0325901-0.37

Organism: Homo sapiens
Source: Enrichr library LINCS L1000 Chem Pert
Set type: genes differentially expressed after treatment with a drug or compound
Resource: https://clue.io/

Up-regulated or higher (27):
- NFIL3 (nuclear factor, interleukin 3 regulated)
- PXDN (peroxidasin)
- FOSL2 (FOS like 2, AP-1 transcription factor subunit)
- RASSF2 (Ras association domain family member 2)
- CKB (creatine kinase B)
- GADD45B (growth arrest and DNA damage inducible beta)
- AKR1C2 (aldo-keto reductase family 1 member C2)
- YPEL5 (yippee like 5)
- SIK1 (salt inducible kinase 1)
- RETREG1 (reticulophagy regulator 1)
- TRAM2 (translocation associated membrane protein 2)
- ERBB2 (erb-b2 receptor tyrosine kinase 2)
- PBXIP1 (PBX homeobox interacting protein 1)
- TXNIP (thioredoxin interacting protein)
- KLF11 (KLF transcription factor 11)
- SERPINE1 (serpin family E member 1)
- HMOX1 (heme oxygenase 1)
- SYNGR3 (synaptogyrin 3)
- SULT1C2 (sulfotransferase family 1C member 2)
- CLU (clusterin)
- FOXO1 (forkhead box O1)
- OPTN (optineurin)
- AKR1C1 (aldo-keto reductase family 1 member C1)
- GSDMB (gasdermin B)
- TSKU (tsukushi, small leucine rich proteoglycan)
- SULT1A1 (sulfotransferase family 1A member 1)
- SELENOP (selenoprotein P)

Down-regulated or lower (33):
- BOP1 (BOP1 ribosomal biogenesis factor)
- CACNA2D2 (calcium voltage-gated channel auxiliary subunit alpha2delta 2)
- CDH1 (cadherin 1)
- DKK1 (dickkopf Wnt signaling pathway inhibitor 1)
- DUSP6 (dual specificity phosphatase 6)
- EIF4EBP1 (eukaryotic translation initiation factor 4E binding protein 1)
- ENC1 (ectodermal-neural cortex 1)
- ETV1 (ETS variant transcription factor 1)
- ETV5 (ETS variant transcription factor 5)
- HEY1 (hes related family bHLH transcription factor with YRPW motif 1)
- HGF (hepatocyte growth factor)
- IL13RA2 (interleukin 13 receptor subunit alpha 2)
- LIF (LIF interleukin 6 family cytokine)
- MTHFD2 (methylenetetrahydrofolate dehydrogenase (NADP+ dependent) 2, methenyltetrahydrofolate cyclohydrolase)
- NRGN (neurogranin)
- PHLDA1 (pleckstrin homology like domain family A member 1)
- PITPNC1 (phosphatidylinositol transfer protein cytoplasmic 1)
- PKIA (cAMP-dependent protein kinase inhibitor alpha)
- PTPN12 (protein tyrosine phosphatase non-receptor type 12)
- RFC3 (replication factor C subunit 3)
- RGS2 (regulator of G protein signaling 2)
- RPS11 (ribosomal protein S11)
- RRM2 (ribonucleotide reductase regulatory subunit M2)
- SFTPB (surfactant protein B)
- SFTPC (surfactant protein C)
- SLC7A11 (solute carrier family 7 member 11)
- SOX9 (SRY-box transcription factor 9)
- SPRY2 (sprouty RTK signaling antagonist 2)
- SPRY4 (sprouty RTK signaling antagonist 4)
- TBPL1 (TATA-box binding protein like 1)
- TFF3 (trefoil factor 3)
- TNC (tenascin C)
- TSPAN8 (tetraspanin 8)
